Promethazine-113 mg/kg in Saline-Rat-Liver-3d
Rattus norvegicus, Enrichr library DrugMatrix

Set type: genes differentially expressed in rat or human cells and tissues after a compound
Resource: https://ntp.niehs.nih.gov/drugmatrix/

Up-regulated or higher (297):
A2m, Acaa1b, Acaa2, Acox2, Acsl1, Acsl4, Acta2, Auh, Agt, Akap4, Akr1d1, Akr7a3, Alas1, Apoa1, Apoa2, Arg1, Atp5f1a, Atp5mc1, Atp5po, Atp6v0b, Atp6v1c1, Bcap31, Bkgd, Bnip3l, Bola1,
Bri3, Btf3, C18h18orf32, C1qbp, Cavin3, Ccl22, Cd3d, Cdv3l1, CES5, Churc1, Ciao2a, Ciapin1, Cib2, Cideb, Cisd1, Cks1b, Clu, Cmbl, Cmc1, Comtd1, Cops9, Cox14, Cox5a, Cox7a2l, Cox7b,
Cpt1a, Creg1, Crot, Cstb, Ctsh, Ctsl, Cxcl1, Cyb5a, Cyp1a2, Cyp2c11, Cyp2c22, Cyp2c6, Cyp3a18, Cyp3a23-3a1, Cyp51, Cyp7a1, Decr1, Degs1, Dhrs1, Uox, Dsp, Ebpl, Echs1, Ehhadh, Eif2s1,
Eif2s2, Eif5, Emc3, Ephx1, F5, Fgb, Fh, Fkbp11, Fmo5, Ftcd, Gadd45a, Gch1, Gchfr, Gda, Gdf15, Glyatl2, Grhpr, Grpel1, Gsr, Gsta2, Gstm1, Gsta3, Gstt3, Hadhb, Hcfc1r1, Hikeshi,
Hmgb1, Hmgcs1, Hmgn1, Hmox1, Hprt1, Hspa8, Hspb8, Hspe1, Icam1, Idi1, Immt, Inmt, Ipo7, Isca2, Itih4, Itpa, Ivns1abp, Klf9, Lamp1, Lamtor1, Lamtor2, LOC100912041, Ltap1, Lurap1l, Manf,
Map2k5, Mat1a, Mbl1, Mcee, Mfsd2a, Mgmt, Mgst1, Minpp1, Mrpl16, Mrpl17, Mrpl32, Mrpl53, Mrps16, Mrps23, Mrps24, Mrps31, Mrps35, Mrps7, Mtss1, Myd88, Ndufa3, Ndufa5, Ndufb11, Ndufb8, Ndufs2,
Ndufs7, Ndufv2, Nedd8, Nherf1, Nifk, Nipsnap1, Nme1, Nme2, Nme3, Npm1, Nqo1, Nupr1, Orm1, Osbpl9, P4hb, Park7, Pbld1, Pcbp1, Pdia3, Pdlim1, Pfdn1, Pfdn2, Pfdn5, Pfkfb1, Pgam1,
Pgrmc1, Plau, Plbd2, Plin3, Plpp2, Pnpla2, Polr2i, Ppa1, Ppcs, Ppp1ca, Ppp4r3a, Prdx1, Psma2, Psma6, Psmb2, Psmb3, Psmb4, Psmb7, Psmd6, Puf60, Pxmp4, Rab11a, Rab17, Rab5if, Ran,
Rarres2, Rbis, Rbm25l1, Rcl1, Rdh16, Retreg1, Retsat, Rexo2, RGD1561181, RGD1563521, RGD1564906, RGD1565157, Rpl18, Rpl23, Rpl32, Rpl35a, Rpl39, Rpp14, Rps10, Rps11, Rps17, Rps19, Rps20, Rps3a, Rps5,
Rps6, Rraga, S100a16, Sar1b, Sc5d, Sdf2l1, Sds, Secisbp2l, Selenof, Selenoi, Serpina10, Slc22a1, Slc3a2, Slc7a7, Smim14, Snrpel1, Sod1, Sod2, Spp2, Srd5a2, Ssr3, Stat3, Stbd1, Sub1, Sult1b1,
Sult1e1, Swi5, Tbca, Tcp1, Timm10, Timm13, Timm23, Timm8a1, Tm4sf4, Tmbim6, Tmed10, Tmem126a, Tmem134, Tmem147, Tmem14c, Tmem205, Tmem223, Tmem256, Tmem38b, Tmem97, Tns1, Tpsb2, Tsku, Ttc1, Tusc3,
Txn1, Ube2b, Ube2g2, Ubl3, Ubqln1, Ugdh, UGT1A6, Ugt2b15, Uqcc2, Uqcrc2, Urah, Use1, Usp5, Vmp1, Vps29, Washc3, Wbp2, Wfdc2, Xirp1, Yrdc, Ywhah

Down-regulated or lower (303):
Dpp4, St3gal6, Cyp2e1, Ccz1, Fabp7, HSD3B, Vps51, Phb2, Tacr1, Plpp3, Arhgef19, Ca5a, Ei24, Eci3, Pon1, Avpr1a, C1qb, Pigr, Clpx, Aif1, Hrg, Il33, Prph, Ca3, Glul,
Hacl1, Comt, Ces1c, Psme2, Cdh1, Ndufb10, C9, Kank1, C5l1, Apoa5, Apcs, Fabp1, Pklr, Rbp1, Tmed9, Slc39a8, Gsap, Pgap6, Sult1a1, Rdh7, Fahd2a, Chst10, Adtrp, Fbp1, Pmvk,
Ccdc126, Enpp1, Cyp2f4, Kcna2, Serpina3c, Dstn, Serp1, Fasn, Asic3, Apoe, Insig2, Ankrd13c, Azgp1, Slc22a7, C1qc, Mtarc1, RT1-Da, Capn15, Mtarc2, Tst, Nnt, Adh1c, Ddx6, Mmp2, Osgin1,
Prlr, Tnf, Akap8l, Tnfsf12, Ang, Trim5, Sptbn1, Lamp2, Rnf5, Pabir1, Acly, Xpo7, Plaat3, Nrep, Itih3, Cd302, Slc10a1, Arap1, Hsd17b6, Otc, Gnmt, Depp1, Hp, Rida, Cd74,
Nfe2l2, Ldha, Acadm, C4bpb, Vkorc1, Cisd3, Napa, Ndufb7, Glod5, C1qa, Hadh, Pnp, Tln2, Rnase4, Rrp7a, Dapk1, Alas2, Tars1, Rpl12, Notch2, Papss2, Cdo1, C3, Copz1, Vtn,
Alb, Tsc22d1, Pdia5, Gc, Adipor2, Ncl-ps1, Hectd1, Adora3, Nr1h4, Dynlt3, Rps15, Coq10a, Cyp2a2, Inhbe, Nptxr, Sult2a1, Abhd2, Abcc6, Banf1, Khk, Lman1, Ube2l6, Tuba1b, Egfr, Slc34a2,
Maob, Gls2, Hnrnpm, Cxcl12, RGD1309362, Cp, Mag, Hspa5, Prodh2, Gcgr, Ppp1r3c, Ldhal1, Fndc3a, Pemt, Scn4a, Serpina11, Popdc2, Dab2ip, Tnfrsf9, Pck1, Dmgdh, Gbe1, Zfp36l1, Aadat, Uqcrh,
Sdhb, Ccl6, Rab38, Faap24, Cxxc5, Ybx3, Ebp, Fetub, Stt3b, Csrp1, Apoc1, Shmt2, Asgr2, Tpt1, Amacr, Pnrc1, Serpind1, Bsg, Rbbp7, Ibsp, Tent2, Dnase1l3, Iah1, Smad5, Kynu,
Dusp2, Amfr, Htra1, Uso1, Mrps5, Slc25a30, Pkdcc, Smagp, Bckdhb, Acadl, Nsdhl, Acadvl, Rpl10, Nlgn2, Plg, Atp5mc2, Cbs, Nos2, C1h19orf12, Scp2, Pecr, Znrf1, Sgta, Hmga2, Kmo,
Nit2, Hsd17b2, Oaf, LOC120101643, Cept1, Carhsp1, Tyrobp, Dpyd, Aadac, Abcb11, Lcat, Serping1, C4bpa, Ghdc, Selenop, Cpb2, Prdx4, Gjb1, Pts, Mgat3, Lcn2, SULT1C1, Galnt11, Helz2, Mpc1,
Fcna, Lrp1, Serpina3n, F10, Fmo1, Hao2, Alad, Hal, Cd14, Rcbtb2, Pc, Eef1b2, Srd5a1, Cyp4f6, Alcam, Baat, G6pc1, Tubb4b, Psmb9, Fth1, Pah, Perp, Cmtr1, Atp5mf, Haao,
Aldh3a2, Ivd, Acox1, Ctss, Hpn, Stac3, Vegfa, Serpina3m, Dhtkd1, Dio1, Katnbl1, Slc19a2, Pgk1, Sigmar1, Zfand6, Spon2, Ube2f, Sparc, Sert1, LOC100910973, Acss2, Lipc, Gucy1b2, Oas1k, Gckr,
Psma4, Selenbp1, Ephx2
